Organism: Homo sapiens
Source: Harmonizome dataset Tahoe Therapeutics Tahoe 100M Perturbation Atlas
Set type: drug perturbation
Association: gene-drug perturbation associations by differential expression of gene following drug perturbation
Measurement: gene expression by RNA-seq

Increased expression (100):
PDE4D, PKM, EEF2, HSP90AA1, HNRNPA1, NFAT5, CITED2, EGFR, EEF1A1, PABPC1, ENO1, HSP90AB1, IMMP2L, PCBP2, POTEF, EIF4G2, RPL3, TJP1, EEF1G, AKAP9, PRELID2, PHLDA1, SRRM2, WNK1, TRIO,
VCL, SPTAN1, HNRNPA2B1, DUSP4, HEG1, SPTBN1, GLI3, MYO5C, MBNL1, SOX6, PTMS, SHC1, JMJD1C, MYH9, USP47, HDAC9, ZBTB20, LUC7L3, PDGFC, PARD3, LDHA, DYNC1H1, B2M, ANXA3, SERPINB1,
HSPD1, ZNF438, PTPRG, SMYD3, LRBA, CTNNB1, GCNT1, PNN, EFNA5, MLEC, ZEB1, SYNE2, TTC17, MYO9A, CCNL1, ARID1A, BRD2, LOXL3, EIF4G1, N4BP2L2, ZMYND8, NQO1, NCEH1, GALNT10, FAM91A1,
TBC1D5, PPP1R9A, ITPR2, SMG1, PLK2, IFIT2, GSE1, RAD50, OLA1, RAD51B, EIF2AK2, NBEA, TPM3, VMP1, DCBLD2, SREK1, BCAS3, ANXA1, ADAM10, CALM1, PHF14, ITSN2, EIF5, APLP2, EIF4B

Decreased expression (100):
- PTMA (prothymosin alpha)
- GAPDH (glyceraldehyde-3-phosphate dehydrogenase)
- HSPA5 (heat shock protein family A (Hsp70) member 5)
- TPT1 (tumor protein, translationally-controlled 1)
- SCD (stearoyl-CoA desaturase)
- RPL35A (ribosomal protein L35a)
- S100A6 (S100 calcium binding protein A6)
- ACTG1 (actin gamma 1)
- RPS6 (ribosomal protein S6)
- RPLP2 (ribosomal protein lateral stalk subunit P2)
- RPL34 (ribosomal protein L34)
- WSB1 (WD repeat and SOCS box containing 1)
- HSP90B1 (heat shock protein 90 beta family member 1)
- ZFAND3 (zinc finger AN1-type containing 3)
- ERO1A (endoplasmic reticulum oxidoreductase 1 alpha)
- EVI5 (ecotropic viral integration site 5)
- RBM39 (RNA binding motif protein 39)
- TAF1D (TATA-box binding protein associated factor, RNA polymerase I subunit D)
- OGA (O-GlcNAcase)
- RRBP1 (ribosome binding protein 1)
- MYL12B (myosin light chain 12B)
- FAM162A (family with sequence similarity 162 member A)
- NAMPT (nicotinamide phosphoribosyltransferase)
- KDM3A (lysine demethylase 3A)
- RPS27A (ribosomal protein S27a)
- H3-3B (H3.3 histone B)
- GOLGA4 (golgin A4)
- RPS29 (ribosomal protein S29)
- MT2A (metallothionein 2A)
- FNDC3B (fibronectin type III domain containing 3B)
- SMNDC1 (survival motor neuron domain containing 1)
- USP3 (ubiquitin specific peptidase 3)
- RPS19 (ribosomal protein S19)
- KPNB1 (karyopherin subunit beta 1)
- BIRC6 (baculoviral IAP repeat containing 6)
- RPL37 (ribosomal protein L37)
- GNAS (GNAS complex locus)
- GARS1 (glycyl-tRNA synthetase 1)
- RPS3 (ribosomal protein S3)
- RPL37A (ribosomal protein L37a)
- TRPM7 (transient receptor potential cation channel subfamily M member 7)
- EIF2S2 (eukaryotic translation initiation factor 2 subunit beta)
- RPLP1 (ribosomal protein lateral stalk subunit P1)
- RPL36A (ribosomal protein L36a)
- RPL32 (ribosomal protein L32)
- SSBP2 (single stranded DNA binding protein 2)
- RPL13A (ribosomal protein L13a)
- AHNAK (AHNAK nucleoprotein)
- ANKHD1 (ankyrin repeat and KH domain containing 1)
- EIF3A (eukaryotic translation initiation factor 3 subunit A)
- TNFRSF10B (TNF receptor superfamily member 10b)
- RPL7A (ribosomal protein L7a)
- EIF4A1 (eukaryotic translation initiation factor 4A1)
- RPL26 (ribosomal protein L26)
- RPS16 (ribosomal protein S16)
- UQCRB (ubiquinol-cytochrome c reductase binding protein)
- RPS21 (ribosomal protein S21)
- PNISR (PNN interacting serine and arginine rich protein)
- CALM2 (calmodulin 2)
- GFPT1 (glutamine--fructose-6-phosphate transaminase 1)
- RPS28 (ribosomal protein S28)
- RPS24 (ribosomal protein S24)
- RPS11 (ribosomal protein S11)
- PTPRF (protein tyrosine phosphatase receptor type F)
- RPS23 (ribosomal protein S23)
- TMEM41B (transmembrane protein 41B)
- BTAF1 (B-TFIID TATA-box binding protein associated factor 1)
- IRF2BP2 (interferon regulatory factor 2 binding protein 2)
- MNAT1 (MNAT1 component of CDK activating kinase)
- SLC7A11 (solute carrier family 7 member 11)
- TXNL1 (thioredoxin like 1)
- TRA2A (transformer 2 alpha homolog)
- RSL1D1 (ribosomal L1 domain containing 1)
- RBPJ (recombination signal binding protein for immunoglobulin kappa J region)
- TMEM263 (transmembrane protein 263)
- IRX2 (iroquois homeobox 2)
- EIF2AK3 (eukaryotic translation initiation factor 2 alpha kinase 3)
- NSD2 (nuclear receptor binding SET domain protein 2)
- FUBP1 (far upstream element binding protein 1)
- EIF5B (eukaryotic translation initiation factor 5B)
- ASNS (asparagine synthetase (glutamine-hydrolyzing))
- DENND5B (DENN domain containing 5B)
- NEK7 (NIMA related kinase 7)
- ATXN2 (ataxin 2)
- RLF (RLF zinc finger)
- RPS10 (ribosomal protein S10)
- CCDC47 (coiled-coil domain containing 47)
- CEP95 (centrosomal protein 95)
- RUSC2 (RUN and SH3 domain containing 2)
- NME2 (NME/NM23 nucleoside diphosphate kinase 2)
- PRRC2B (proline rich coiled-coil 2B)
- PDE4B (phosphodiesterase 4B)
- DHX9 (DExH-box helicase 9)
- RPL14 (ribosomal protein L14)
- SEC24D (SEC24 homolog D, COPII component)
- KHDRBS1 (KH RNA binding domain containing, signal transduction associated 1)
- RPL9 (ribosomal protein L9)
- FBXL20 (F-box and leucine rich repeat protein 20)
- TUBB (tubulin beta class I)
- VEZT (vezatin, adherens junctions transmembrane protein)

Gene list: Erdafitinib _SNU-1
Erdafitinib perturbation in SNU-1 cell line (Tahoe Therapeutics)
